# CRCGN016_MCF10A.WT.HP_24H:L01

Organism: Homo sapiens
Source: Harmonizome dataset Carcinogenome Chemical Perturbation Carcinogenicity Signatures
Set type: small molecule perturbation
Association: gene-small molecule perturbation associations by differential expression of gene following small molecule perturbation
Measurement: gene expression by L1000 assay

sorbic-acid 99.3 um perturbation at 24 h in MCF10A.WT.HP (Carcinogenome)

Increased expression (13):
- ST3GAL5 (ST3 beta-galactoside alpha-2,3-sialyltransferase 5)
- HBA1 (hemoglobin subunit alpha 1)
- PDGFA (platelet derived growth factor subunit A)
- RSF1 (remodeling and spacing factor 1)
- PKN1 (protein kinase N1)
- RAB31 (RAB31, member RAS oncogene family)
- AAMDC (adipogenesis associated Mth938 domain containing)
- CHMP1A (charged multivesicular body protein 1A)
- RAB21 (RAB21, member RAS oncogene family)
- INTS9 (integrator complex subunit 9)
- DENND2D (DENN domain containing 2D)
- NARS2 (asparaginyl-tRNA synthetase 2, mitochondrial)
- EIF3G (eukaryotic translation initiation factor 3 subunit G)

Decreased expression (23):
COG2 TSPAN4 DNM1L YARS2 KRT14 POLR2L AURKB CAPRIN2 EXOSC4 NVL ERGIC2 ARHGEF2 DEGS1 LSM5 ACAA1 SINHCAF EFNA3 GDF15 TRPV4 SLC35F6 AVL9 HSD11B2 MINDY3
